# Tipifarnib

Organism: Homo sapiens
Source: Harmonizome dataset DeepCoverMOA Drug Mechanisms of Action
Set type: drug perturbation
Association: gene-small molecule associations by differential expression of gene following small molecule perturbation
Measurement: protein expression by mass spectrometry

High expression (99):
DHRS2, MRAS, HBB, HRAS, ALAS1, PIP, TNFRSF10D, CRYM, CYP24A1, MT1F, FGFBP1, MAP2, ABHD2, ANKRD20A4P, CENPE, PTP4A1, PCBD1, PAH, SORBS1, RCAN1, TRIM2, TPPP, MFAP3L, SIRT2, NIBAN1,
H1-0, PDE2A, ADPRHL1, MT1X, F5, FHIT, SPDL1, MT1L, CASP9, ADIPOR1, TMSB10, ANXA6, TMOD2, TACSTD2, ARL4A, ABAT, TMEM64, ULBP1, F2, ELOVL6, FN1, C18orf32, CD55, CDKN1A, ZNF623,
PLEKHA7, SNCA, PLCB4, NEU1, COL14A1, PDCD4, CALB2, HSPG2, LAMC2, H2AC18, EEIG2, B3GNT3, MSRB2, CCDC158, LOXL2, GON7, HID1, DPY30, OASL, GALNT3, SLC45A1, VTN, PDLIM3, PRSS12, PCBD2,
ENPP5, DNAJC6, CA8, PRELID3B, YIPF1, KMT5C, GDF15, TIMP3, ADIRF, SHFL, PDZD11, OPTN, MT1E, KCNK1, JAK2, ZFHX3, KLC1, MYH15, C4orf33, ESRP1, RAP1B, ENPP1, KDELR2, KLC3

Low expression (98):
- SH2B3 (SH2B adaptor protein 3)
- LMOD1 (leiomodin 1)
- NPHP3 (nephrocystin 3)
- MYO15A (myosin XVA)
- RUNDC1 (RUN domain containing 1)
- MYH16 (myosin heavy chain 16)
- BLOC1S5 (biogenesis of lysosomal organelles complex 1 subunit 5)
- TEN1 (TEN1 subunit of CST complex)
- TFAP2E (transcription factor AP-2 epsilon)
- RHOBTB3 (Rho related BTB domain containing 3)
- ITGAM (integrin subunit alpha M)
- CD320 (CD320 molecule)
- RNF181 (ring finger protein 181)
- GVINP1 (GTPase, very large interferon inducible pseudogene 1)
- KLHL21 (kelch like family member 21)
- NR1D2 (nuclear receptor subfamily 1 group D member 2)
- SLC6A6 (solute carrier family 6 member 6)
- REX1BD (required for excision 1-B domain containing)
- KMT2B (lysine methyltransferase 2B)
- H3C1 (H3 clustered histone 1)
- ICOSLG (inducible T cell costimulator ligand)
- LRRC58 (leucine rich repeat containing 58)
- KLHL23 (kelch like family member 23)
- ZNF296 (zinc finger protein 296)
- DDX60L (DExD/H-box 60 like)
- PARPBP (PARP1 binding protein)
- RRM2 (ribonucleotide reductase regulatory subunit M2)
- CHST3 (carbohydrate sulfotransferase 3)
- ENTPD7 (ectonucleoside triphosphate diphosphohydrolase 7)
- PALM (paralemmin)
- IFI30 (IFI30 lysosomal thiol reductase)
- ENDOG (endonuclease G)
- DNA2 (DNA replication helicase/nuclease 2)
- CDC20 (cell division cycle 20)
- RAB28 (RAB28, member RAS oncogene family)
- BAIAP2 (BAR/IMD domain containing adaptor protein 2)
- FRMPD3 (FERM and PDZ domain containing 3)
- TIMM9 (translocase of inner mitochondrial membrane 9)
- ETS2 (ETS proto-oncogene 2, transcription factor)
- TYRO3 (TYRO3 protein tyrosine kinase)
- MAGEA2 (MAGE family member A2)
- MCM9 (minichromosome maintenance 9 homologous recombination repair factor)
- ALDH3B1 (aldehyde dehydrogenase 3 family member B1)
- PLK1 (polo like kinase 1)
- AXIN2 (axin 2)
- WRAP73 (WD repeat containing, antisense to TP73)
- MTG2 (mitochondrial ribosome associated GTPase 2)
- PSRC1 (proline and serine rich coiled-coil 1)
- DYNC2I2 (dynein 2 intermediate chain 2)
- NOLC1 (nucleolar and coiled-body phosphoprotein 1)
- PCLAF (PCNA clamp associated factor)
- COA5 (cytochrome c oxidase assembly factor 5)
- C5orf34 (chromosome 5 open reading frame 34)
- KLHL26 (kelch like family member 26)
- PDE4B (phosphodiesterase 4B)
- RFNG (RFNG O-fucosylpeptide 3-beta-N-acetylglucosaminyltransferase)
- DONSON (DNA replication fork stabilization factor DONSON)
- TRAF5 (TNF receptor associated factor 5)
- GTSE1 (G2 and S-phase expressed 1)
- CCNA2 (cyclin A2)
- RHOD (ras homolog family member D)
- NDUFA3 (NADH:ubiquinone oxidoreductase subunit A3)
- NRP1 (neuropilin 1)
- CCNB1 (cyclin B1)
- PPRC1 (PPARG related coactivator 1)
- MTFR2 (mitochondrial fission regulator 2)
- M1AP (meiosis 1 associated protein)
- GPC1 (glypican 1)
- MRFAP1 (Morf4 family associated protein 1)
- KPTN (kaptin, actin binding protein)
- FADS1 (fatty acid desaturase 1)
- HMGCR (3-hydroxy-3-methylglutaryl-CoA reductase)
- CDC123 (cell division cycle 123)
- F3 (coagulation factor III, tissue factor)
- ZNF600 (zinc finger protein 600)
- ABHD17C (abhydrolase domain containing 17C, depalmitoylase)
- MARCHF7 (membrane associated ring-CH-type finger 7)
- GRAMD1A (GRAM domain containing 1A)
- KIAA1586 (KIAA1586)
- ODC1 (ornithine decarboxylase 1)
- CLSPN (claspin)
- UBE2S (ubiquitin conjugating enzyme E2 S)
- CCDC57 (coiled-coil domain containing 57)
- KIF18B (kinesin family member 18B)
- PMS1 (PMS1 homolog 1, mismatch repair system component)
- TRAIP (TRAF interacting protein)
- DBF4 (DBF4-CDC7 kinase regulatory subunit)
- CDC6 (cell division cycle 6)
- PASK (PAS domain containing serine/threonine kinase)
- PSMG4 (proteasome assembly chaperone 4)
- YY1AP1 (YY1 associated protein 1)
- SETMAR (SET and mariner transposase domain methyltransferase)
- PALM3 (paralemmin 3)
- MYPOP (Myb related transcription factor, partner of profilin)
- HROB (homologous recombination factor with OB-fold)
- CENPM (centromere protein M)
- FAM177A1 (family with sequence similarity 177 member A1)
- CC2D2A (coiled-coil and C2 domain containing 2A)

Link: https://pubchem.ncbi.nlm.nih.gov/compound/159324
